Organism: Homo sapiens
Source: Enrichr library LINCS L1000 Chem Pert
Set type: genes differentially expressed after treatment with a drug or compound
Resource: https://clue.io/

Up-regulated or higher (30):
PDCD4, ERBB4, RPS4Y1, MYH11, LY75, CXCL12, H2AC6, HSD17B11, GALC, RARRES1, MARCHF8, CCNG2, SELENOP, SPATA20, RND3, GABRP, RBKS, GSN, IGFBP2, NOP53, TXNIP, VEGFA, CLEC11A, CP, TFF1,
MXI1, CDK5RAP3, TM4SF1, RGS5, RPL31

Down-regulated or lower (28):
- AGT (angiotensinogen)
- CALML5 (calmodulin like 5)
- CDC25A (cell division cycle 25A)
- CDC6 (cell division cycle 6)
- COL11A1 (collagen type XI alpha 1 chain)
- COL1A1 (collagen type I alpha 1 chain)
- COL5A1 (collagen type V alpha 1 chain)
- CYCS (cytochrome c, somatic)
- DPP4 (dipeptidyl peptidase 4)
- EBP (EBP cholestenol delta-isomerase)
- EIF5A (eukaryotic translation initiation factor 5A)
- EMP3 (epithelial membrane protein 3 (MAM blood group))
- FADS1 (fatty acid desaturase 1)
- FKBP14 (FKBP prolyl isomerase 14)
- FKBP5 (FKBP prolyl isomerase 5)
- GLIPR1 (GLI pathogenesis related 1)
- GLRX2 (glutaredoxin 2)
- IFIT1 (interferon induced protein with tetratricopeptide repeats 1)
- LOXL2 (lysyl oxidase like 2)
- LPL (lipoprotein lipase)
- LTF (lactotransferrin)
- NPR3 (natriuretic peptide receptor 3)
- NQO1 (NAD(P)H quinone dehydrogenase 1)
- PDZD2 (PDZ domain containing 2)
- PRMT1 (protein arginine methyltransferase 1)
- SERPINH1 (serpin family H member 1)
- STIP1 (stress induced phosphoprotein 1)
- TUBB2A (tubulin beta 2A class IIa)

Set: LJP006 MCF7 24H-QL-X-138-0.37
